Set: urapidil-5295
Species: Homo sapiens
Database: Harmonizome dataset CMAP Signatures of Differentially Expressed Genes for Small Molecules
Set type: small molecule perturbation
Association: gene-small molecule associations by differential expression of gene following small molecule perturbation
Measurement: gene expression by microarray

Increased expression (100):
AAR2 AGPAT2 ALCAM ASPH BBS9 BLVRA BMP1 BMP15 CASP2 CCDC93 CD40 CD44 CDK17 CEP162 CEP85 CGA CIDEB CLCN7 CNGB3 COA1 COL6A1 COQ7 CORT CRABP1 CTBS
DLC1 DMC1 DOK1 DTNA EFNA3 ELMO3 EML2 ENTPD7 EWSR1 EXOC7 FAM204A FCF1 FCHO1 GGA2 GIT2 GOLGA8B GPC4 HFE HLA-DRB1 HPS1 HPS4 IFT22 IL1R1 IPO9 ITSN1
JRK KMT5A LHX2 LIG3 LPIN1 LTBP4 MAPK1 MAPK11 MICALL1 MICOS10P1 MOSPD3 MPPE1 MXD3 NAB2 NDUFB8 NGLY1 PDGFA PI4K2A PLK4 PYGB RAB3IL1 RAD52 RRP12 S100A4 SAMD4A
SAPCD1 SBF1 SETD1B SFI1 SLC20A2 SLC26A6 SLC36A1 SLC7A1 SMG7 SPRY2 SUZ12P1 TAP1 TCP10L3 TMEM231 TPM1 TPST2 TRAPPC10 TRPM4 TSPAN31 TUBA3C VAC14 ZER1 ZNF318 ZNF480 ZNF74

Decreased expression (98):
- ADAM15 (ADAM metallopeptidase domain 15)
- AGPAT3 (1-acylglycerol-3-phosphate O-acyltransferase 3)
- ANKRD46 (ankyrin repeat domain 46)
- ANXA2P3 (annexin A2 pseudogene 3)
- APOD (apolipoprotein D)
- ARHGEF16 (Rho guanine nucleotide exchange factor 16)
- ARID3A (AT-rich interaction domain 3A)
- ARRB2 (arrestin beta 2)
- ATG14 (autophagy related 14)
- ATG16L1 (autophagy related 16 like 1)
- ATP7B (ATPase copper transporting beta)
- BAGE (B melanoma antigen)
- BTF3P12 (basic transcription factor 3 pseudogene 12)
- C9orf40 (chromosome 9 open reading frame 40)
- CALCOCO1 (calcium binding and coiled-coil domain 1)
- CAMTA1 (calmodulin binding transcription activator 1)
- CCZ1B (CCZ1B vacuolar protein trafficking and biogenesis associated)
- CEP97 (centrosomal protein 97)
- CHST10 (carbohydrate sulfotransferase 10)
- CLEC16A (C-type lectin domain containing 16A)
- CLPB (ClpB family mitochondrial disaggregase)
- CNNM4 (cyclin and CBS domain divalent metal cation transport mediator 4)
- COQ3 (coenzyme Q3, methyltransferase)
- CORO1A (coronin 1A)
- CPSF7 (cleavage and polyadenylation specific factor 7)
- CRIPT (CXXC repeat containing interactor of PDZ3 domain)
- CRYL1 (crystallin lambda 1)
- CTDSP1 (CTD small phosphatase 1)
- DEAF1 (DEAF1 transcription factor)
- DGCR11 (DiGeorge syndrome critical region gene 11)
- DNM1 (dynamin 1)
- DZANK1 (double zinc ribbon and ankyrin repeat domains 1)
- EFHD1 (EF-hand domain family member D1)
- EPPK1 (epiplakin 1)
- ETAA1 (ETAA1 activator of ATR kinase)
- EXOC5 (exocyst complex component 5)
- FAAP24 (FA core complex associated protein 24)
- FAM169A (family with sequence similarity 169 member A)
- FARP1 (FERM, ARH/RhoGEF and pleckstrin domain protein 1)
- FIP1L1 (factor interacting with PAPOLA and CPSF1)
- FLVCR2 (FLVCR choline and putative heme transporter 2)
- FSD1 (fibronectin type III and SPRY domain containing 1)
- GAR1 (GAR1 ribonucleoprotein)
- GFOD2 (Gfo/Idh/MocA-like oxidoreductase domain containing 2)
- GUCY1B2 (guanylate cyclase 1 soluble subunit beta 2 (pseudogene))
- IDI2-AS1 (IDI2 antisense RNA 1)
- IRF9 (interferon regulatory factor 9)
- ITGA5 (integrin subunit alpha 5)
- KIF13B (kinesin family member 13B)
- KLHL36 (kelch like family member 36)
- KRI1 (KRI1 homolog)
- LAMA3 (laminin subunit alpha 3)
- LRFN4 (leucine rich repeat and fibronectin type III domain containing 4)
- MAPKBP1 (mitogen-activated protein kinase binding protein 1)
- METTL1 (methyltransferase 1, tRNA methylguanosine)
- MMP9 (matrix metallopeptidase 9)
- MORC3 (MORC family CW-type zinc finger 3)
- MRM1 (mitochondrial rRNA methyltransferase 1)
- NOTCH1 (notch receptor 1)
- OSGEPL1 (O-sialoglycoprotein endopeptidase like 1)
- PCSK7 (proprotein convertase subtilisin/kexin type 7)
- PGP (phosphoglycolate phosphatase)
- PHKG2 (phosphorylase kinase catalytic subunit gamma 2)
- PRAF2 (PRA1 domain family member 2)
- PRICKLE3 (prickle planar cell polarity protein 3)
- PROS1 (protein S)
- PUS3 (pseudouridine synthase 3)
- RANBP17 (RAN binding protein 17)
- REPS2 (RALBP1 associated Eps domain containing 2)
- RFTN1 (raftlin, lipid raft linker 1)
- RIGI (RNA sensor RIG-I)
- RNF31 (ring finger protein 31)
- SARS2 (seryl-tRNA synthetase 2, mitochondrial)
- SEMA4D (semaphorin 4D)
- SHARPIN (SHANK associated RH domain interactor)
- SIK1 (salt inducible kinase 1)
- SMIM8 (small integral membrane protein 8)
- SND1-IT1 (SND1 intronic transcript 1)
- SSBP3 (single stranded DNA binding protein 3)
- STEEP1 (STING1 ER exit protein 1)
- SUPT3H (SPT3 homolog, SAGA and STAGA complex component)
- TAF5 (TATA-box binding protein associated factor 5)
- TCTN2 (tectonic family member 2)
- TM7SF3 (transmembrane 7 superfamily member 3)
- TMUB2 (transmembrane and ubiquitin like domain containing 2)
- UBE2O (ubiquitin conjugating enzyme E2 O)
- UGGT2 (UDP-glucose glycoprotein glucosyltransferase 2)
- USP20 (ubiquitin specific peptidase 20)
- VGF (VGF nerve growth factor inducible)
- XAB2 (XPA binding protein 2)
- XRCC3 (X-ray repair cross complementing 3)
- ZNF124 (zinc finger protein 124)
- ZNF205 (zinc finger protein 205)
- ZNF282 (zinc finger protein 282)
- ZNF35 (zinc finger protein 35)
- ZNF639 (zinc finger protein 639)
- ZNF668 (zinc finger protein 668)
- ZNF669 (zinc finger protein 669)
